# LJP007 HEPG2 24H-INK-128-3.33

Organism: Homo sapiens
Source: Enrichr library LINCS L1000 Chem Pert
Set type: genes differentially expressed after treatment with a drug or compound
Resource: https://clue.io/

Up-regulated or higher (91):
ITGB5 KLHL24 CHST15 TCEAL4 SULT1C2 TGM2 PELI2 ABCC3 CDC42EP3 H1-0 AIM2 CCN2 CTSD SPINT1 STAT6 STS EIF4B DUSP6 RBKS STK39 DDX17 FXYD2 DAB2 ERBB3 RAI14
SPATA20 CAMK2N1 CP KRT18 NT5E ITGA10 CST1 F5 COL11A1 PRKAG2 SGK1 NRIP1 ITGBL1 DHRS3 MTUS1 TNFSF10 XIST PLXNB2 MET CLDN10 STC1 FGG LEF1 CD55 IGFBP1
LRP10 NNMT CCN1 ADGRF5 IRS2 INPP1 SDC4 CCND1 ETV5 CPD KCNN4 VNN1 MVP SQSTM1 PLPP2 TBC1D4 GLRX CLEC2B SLC7A1 IQGAP1 PDLIM5 CST4 TBC1D8 HSD17B11 TSPAN4
ICAM1 THBS2 DEPP1 ZNF91 AKAP12 ZBTB38 CFH EGR1 RARRES1 IL6ST CX3CL1 MAFF SLC67A1 LTBP3 FN1 LGALS8

Down-regulated or lower (90):
ACAT2, ACKR3, ADISSP, ANXA6, AREG, BIRC5, BPHL, CADM1, CALM1, CCNA2, CD99, CDC20, CDC25A, CDK1, CHI3L2, CKS2, CLIC3, DBI, DERA, DHCR7, DHRS2, DIRAS3, ENPP2, FABP5, FDFT1,
FGFBP1, FOXM1, GALNT3, GGH, GINS1, GPM6B, H2AX, H2BC8, HILPDA, HMGCS1, IDI1, IFIT1, ITM2C, KLHL41, KPNA2, LDHB, LTF, MATN2, MB, MCAM, ME1, ME2, MELK, MFAP4, MSMO1,
NDUFB2, NUTF2, ODC1, PCSK1, PFN2, PHGDH, PLAGL1, PLK1, POLE2, PRC1, PRUNE2, PTTG1, RBP1, RDX, S100A7, S100A8, S100A9, SCD, SERPINB2, SKP2, SLC26A3, SLN, SPINK1, SPRR1A, SPRR1B,
SQLE, THAP11, TMEM38B, TMEM97, TNNC1, TOP2A, TPPP3, TPX2, TRIP13, TSPAN7, TTN, TUBB3, TUBB4B, TYRP1, UCP2
